# KCNN1

Organism: Homo sapiens
Source: Harmonizome dataset CM4AI KOLF21J CRISPRi Gene Perturbation Atlas
Set type: gene perturbation
Association: gene-gene perturbation associations by differential expression of gene A following perturbation of gene B
Measurement: gene expression by RNA-seq

potassium channel, calcium activated intermediate/small conductance subfamily N alpha, member 1. Action potentials in vertebrate neurons are followed by an afterhyperpolarization (AHP) that may persist for several seconds and may have profound consequences for the firing pattern of the neuron. Each component of the AHP is kinetically distinct and is mediated by different calcium-activated potassium channels. The protein encoded by this gene is activated before membrane hyperpolarization and is thought to regulate neuronal excitability by contributing to the slow component of synaptic AHP. The encoded protein is an integral membrane protein that forms a voltage-independent calcium-activated channel with three other calmodulin-binding subunits. This gene is a member of the KCNN family of potassium channel genes. [provided by RefSeq, Jul 2008] (NCBI Entrez Gene Database, 3780)

Increased expression (235):
OAS3, FABP12, ABCA4, LIN7C, NHLH1, MYCT1, LMOD3, CATSPERH, SDR16C5, C8orf48, SERPINE1, SCN7A, FGL2, CNTF, PTX3, IER5L, POSTN, KLHDC1, C10orf105, IRF2-DT, S100A2, SIGLEC15, TTR, EMCN, GALP,
RSPH10B, GALR3, TRIM10, TRIM15, DNASE1L3, HGD, CD5, NXPH4, SPINK4, ASB10, CRYAA, SLC5A9, OR2AG1, SLC6A2, PDE6A, SOX18, TSHZ1, SFTPB, TRPV5, PTGER1, ZNF556, REN, MAGIX, PBOV1, BMP5,
SIGLEC7, CEP295NL, KCNJ1, FOXR1, ADGB, EPB42, PAX2, UST, GUCY2D, CIMIP7, ANGPTL8, CAVIN2, ROPN1B, GPX6, VGLL2, CXCL13, TMEM225B, TBX10, HTR3C, LORICRIN, PLPP4, PNMA6F, EXOC1L, FAM240A, LRRC8C-DT,
SMIM45, GNG5B, SMIM31, TMEM270, SPATA46, OSTN, UBE2QL1, TUBA4B, UROC1, CALCA, C3orf80, WNT11, NXPE1, ITK, OASL, IZUMO4, OR2A1, OR2AT4, MYOC, TINAG, BEST3, COX8C, TAS1R3, OOSP1, IL1R2,
ATP2B3, CDKN2A, CCR8, ABCC9, TAS2R50, GJC2, ONECUT3, ISL1, FAM25A, IL18, FADS6, VTCN1, GLT6D1, KCNJ13, COL6A5, C4orf33, TRPM8, CDK20, TRPM2, CD8A, PRAP1, KRT15, CCDC27, ALDH3B2, IL21R,
GML, CERKL, WFDC6, WFDC1, ZNF541, SUPT20HL2, SLC13A2, GOLGA6A, ZSCAN4, FNDC8, FNDC9, ENDOU, SLC6A17, APOB, OR9Q1, C20orf144, SYTL4, LOC102724877, POF1B, GALNT5, GHRH, SGCG, INCA1, R3HDML, NFE2,
EFCC1, OTP, CASQ1, PRSS22, WNT10B, TPRX1, NPW, KRTAP5-2, MYOZ2, LRRC31, FGR, TGM4, PADI6, LY96, CCDC166, KRT40, AICDA, LANCL3, ITGB7, RAB7B, SAMD7, ZFP90, CFL2, SRSF12, ZMYM4,
TRUB1, TGDS, PNKP, HIPK1, SNRPA1, GAL, UBE2D2, HNRNPA3, DIMT1, KIRREL2, FKBP14, ALOX15, AMD1, STK10, RHOJ, NIP7, OMD, TSEN15, PHB1, ZNF574, INO80C, ENKD1, OPRL1, ORC6, NUB1,
BZW1, PBX1, SCHIP1, ZDHHC11, NME1, ZNF697, HSPBP1, CYBC1, LHFPL1, ZIC3, SEMA6A, SRSF9, NMNAT2, TAF13, C8orf76, CDKL2, PURA, KIF25, ZNF620, GK, TIMP1, FAM227A, SLC7A10, TMX3, CDC42,
ENO2, WNK4, GLB1, RHEBL1, PLA2G4B, SGK2, CTDSPL, GLRX5, ARMCX5, TRMT61B

Decreased expression (111):
TMEM62, COL6A1, THSD4, TMPRSS11E, SCAND3, SKAP1, TTBK2, NPIPB15, MMP26, RORA, DHRSX, MED15, PAXIP1, INSL3, DNAI3, SYN3, GNMT, STOX2, ANKRD52, PCDHB16, PARP8, MST1R, TIE1, ADAM20, THRSP,
CYSRT1, SCNN1G, HRH4, SMIM41, ALX1, REP15, XRN1, CLDN23, GAPDHS, AMBP, CPED1, LOC122526780, USP26, SLC26A3, DPEP1, ACP7, OR52N2, ANKRD65, ZMYND10, CLEC4G, SLC31A2, OPRK1, SMIM17, LYSMD1, RSPH14,
SYT12, ZNF641, VSTM1, NOTCH3, ZNF547, SCX, OPN1SW, ZC3HAV1L, DCAF12L1, ZFX, HS3ST4, SCAF4, ZNF784, GRIP2, RAB12, MLXIPL, PRPF8, PRCC, IVD, SSX2IP, ADAT1, RTCA, TAPBPL, ADCK5, FLNA,
SLC7A5, LAMC1, ZNF174, SH3D19, VLDLR, TMEM39A, SMAD9, CTNNA2, KIF11, NCALD, ZNF462, FBXW10, GALR1, SLC25A29, ADAT2, NKD1, SUCO, TK2, NMNAT3, FAM110C, TP53I13, PRKCZ, ZNF365, GLRB, NRG2,
BNIPL, CCNY, MYL9, TXN2, RING1, PROKR2, CCR5AS, LZTFL1, USH1C, RSRC1, ISG20
